Organism: Homo sapiens
Source: Enrichr library RNAseq Automatic GEO Signatures Human
Set type: genes differentially expressed between conditions of a GEO RNA-seq study

Up-regulated or higher (250):
CAMTA1, RUNX1T1, ARHGAP29, DCLK1, GMPR, ZFP36L2, ARRB2, BMPER, AHRR, EHMT2, PRKAR1B, DEPP1, FNBP1, CLDN11, USP53, KIT, STOX2, CAST, FAXDC2, CEP250, NAPEPLD, SGSH, ASAP1, FAR2, BICC1,
SMAD3, CYP26B1, IMPA2, SVIL, BUB3, SIK3, PALMD, PLD1, CNKSR3, FIG4, ACSS2, SEPTIN9, LRRN4CL, ALDH1A3, ZEB2, UNG, ABI2, CILK1, SLC7A8, RCAN2, ISCA2, AHR, ANK3, IFFO1, BTBD3,
PIK3R1, IL1R1, OLFML2B, CDC42EP4, PIEZO2, SECTM1, KLF15, PCGF5, STAT1, CAMK2D, CASP1, NR2F2, CARD10, SIK2, FAM234B, PC, NIPSNAP2, BLMH, RALY, SH3PXD2B, LTA4H, ITSN1, IL34, PKD1L2, HSDL2,
AKAP7, IQGAP2, EFNB1, NMT2, ABCA8, SMIM10, CITED2, ACSS1, RTL5, SH3TC2, ADORA2A, CTDSPL, DDX47, PARP12, FAM117A, RBMXL1, DHTKD1, GABRE, NSMF, JADE2, APOBEC3C, ANK1, FAM171A1, TMEM171, S100A3,
MAP3K5, CPA4, TRAFD1, ZNF436, PDE7B, IL20RA, MYOZ2, CARINH, RTF1, PLIN2, ABHD17C, DHRS13, USP54, DOCK7, ACO1, MAPRE2, SLC5A3, ARHGEF37, SAT1, RPS6KA3, CDC14B, C2CD2, EXOC6B, EMP1, ZDHHC14,
GBP2, TRIM2, TTC39C, TRIM69, SOAT1, IFIT2, BABAM2, PALM2AKAP2, ATXN7L1, RP1-152L7.5, SLC2A12, SOCS2, TMT1B, ARHGAP6, PIK3R3, MRGPRF, REPS1, ZCCHC24, RASL11A, RAB7B, TMCO4, MID1, ITGB8, ADORA2B, MIDEAS,
ALDH4A1, NUDT3, ATP2B4, SPRY1, CSF1, RAB8B, SEMA5B, CHEK2, FLOT2, MCC, TM4SF1, LHFPL6, SLC40A1, C4orf46, PKIG, HIBADH, SASH1, UPB1, SLC47A1, NFIB, SOCS5, GDF5, MTCL2, CCNYL1, BTBD2,
IRF1, EPB41L2, KCNIP3, POLR2B, RHOBTB2, PIGX, CABLES1, ALDH6A1, NEDD4L, MCCC2, SLC6A4, ZC3H8, ARL4C, IMMP2L, SMARCD2, CCDC141, MTMR4, TBC1D5, TMEM53, NTHL1, FYCO1, PHLDA1, MCCC1, GSTA4, ANKRD33B,
ADGRA3, PDGFD, ALDH3A2, PDE3A, IL6R, LMO3, PDGFRA, TRERF1, TRIM5, THAP8, PLEKHG4, SDC4, RRAS2, DAPK1, ARHGAP35, RILPL2, SALL2, SYNE3, PTGER4, TRAK1, RIPOR3, ACKR4, CREB5, TRIM37, GCNT1,
FZD4, TRAF3IP2, F2R, ACADSB, HABP4, PLEKHF1, MAP7D3, AMOTL1, CDHR3, VAMP5, IVD, CAMK2B, LIFR, SORD, PRDM11, TYSND1, ARHGAP17, ELK1, ENOX1, FAM110B, KIAA1217, IKZF2, LRRC20, ARHGAP18, SLC23A2

Down-regulated or lower (250):
CGB7, CTPS1, CSPG5, BBOF1, ZNF281, RP11-295K3.1, ZNF597, SMOX, PPP1R13L, MATN3, GZF1, RALB, SERPINB6, RBPJ, ACLY, TSPAN2, PMEPA1, IL11, NSFL1C, LTBP2, NRBF2, ZNF841, AKTIP, HIC1, MEX3C,
DPYSL3, WNT11, SNX24, TNFAIP6, TNK2, APAF1, DSE, COPA, RUNX1, TGFB1, FKBP14, LMO4, SLC46A3, TNS1, FZD8, MOGS, UACA, ZNF69, RP11-382A20.3, ST6GAL2, MSL1, ITGAV, GALNT16, SERTAD4, PTPRE,
ADAM19, NUAK1, DGKA, BCL9L, BLOC1S2, ARFGAP3, SMAD7, EHBP1, CILP, PRRC1, SYVN1, QRFP, MXD1, MBOAT2, COL7A1, ARFIP2, XRCC4, LIMK2, ANOS1, MACO1, SYDE2, MAPKBP1, ADAM12, SERPINE1, RNF113A,
CLTCL1, PGM2L1, PRKAB2, GADD45B, GLT8D1, ACTC1, MKRN2, RASL11B, DUSP2, HSPA5, GOLGA2, SEC24D, SRPX2, DCBLD1, MTCH1, ASCC2, FKBP11, SRF, TXNDC12, CHSY3, TSKU, JMJD6, ANKLE2, ARFGAP1, TREH,
MYLK2, TSPAN6, PDGFC, SLC9A1, KLF13, BRPF3, USP46, LDLRAD4, PTPDC1, NT5DC2, SWI5, PTTG1IP, NDST1, KANK4, ARL4A, CSRP1, ODAPH, SYNM, PPP1R3B, UBE2J1, TCP11L1, ACBD3, COG3, SPICE1, ACOX3,
DUSP11, TARS1, PHLDB1, VDR, GALNT10, KRTCAP2, DUSP26, SERP1, IFITM10, TRIM32, EPS8L2, SMARCD3, ARK2N, LTBP1, TSPAN13, CLEC18A, STX5, CSDC2, YTHDF1, IFRD1, PLK3, JADE1, GXYLT2, SMURF1, XYLT1,
ZSWIM6, BCAT1, PPP3CA, BTN2A1, GOLPH3, PEX13, WWC2, S1PR5, PDGFA, CSRNP1, UCN2, TGFBI, TMC7, SLC35E1, CDKN2B, SNX30, LEMD3, P4HA3, DACT1, FUT4, PRICKLE2, MLXIP, KCTD11, FAM241A, FHL3,
CREB3L2, VCAN, SH3PXD2A, PLXDC2, SYNE1, MYO9B, CDR2, DNAL1, NKX3-1, TP53I3, ARID3A, TRAPPC10, NRG1, SLFNL1, TMEM167A, SLC25A14, ABL1, EXOSC1, TUFT1, KLF10, TSPAN12, MED8, NOX4, HSPA13, RPL23AP82,
GPX8, NTF4, TMEM87B, MYORG, RUSC2, RNF126, PXDC1, CALM2, SLC19A2, FSTL3, CCNK, APBB2, VMP1, YIPF5, C8orf48, CLEC18B, SGPL1, SS18, SKIL, DLC1, CYS1, FOXS1, CDC42SE1, SMCO4, KCNA7,
FOXP1, DCLK2, SCX, CSF1R, AMIGO2, QPCT, LANCL2, LYL1, MTMR3, SELENOS, IGFBP3, JUNB, NDEL1, TRIP10, PRELID3A, NOL4L, WNT5B, DIP2B, RSPRY1, PLPP5, PDLIM4, BHLHE40, GOPC, GOLIM4, OLFM2

Gene list: Target Discovery Screens Il11 GSE97117 1
Study: GSE97117
